Organism: Homo sapiens
Source: Harmonizome dataset LINCS L1000 CMAP CRISPR Knockout Consensus Signatures
Set type: gene perturbation
Association: gene-gene associations by differential expression of gene A following perturbation of gene B
Measurement: gene expression by L1000 assay

Increased expression (249):
HS2ST1 LTF KRT14 TACSTD2 S100A2 SOX9 KRT17 CSRP3 TM4SF1 KRT5 MMP7 KRT15 HSPA1A LCN2 GALNT1 KYNU S100P CYP1B1 ANXA1 INHBA TPD52L1 FABP5 AKR1C2 CSTA AKR1B1
CD9 RGCC CCL20 ALOX5 PLAU AKR1C3 CXCL8 EMP1 SERPINB2 SLPI CHI3L1 SERPINE2 DUSP10 KRT7 SNAPC1 STK38L RGS2 APOC1 LPAR6 S100A8 MGAT2 AKR1C1 IFI44 TRIM29 CD69
EVI2A IMPA1 SIK1 MLLT11 GOLT1B PIR HERPUD1 SLC1A3 NR2F1 PDLIM4 ADO BASP1 RIT1 GLRX2 PDE4D GLRX TGM2 PLBD1 PLCB1 SGMS1 SLC38A6 ARHGEF3 ENC1 STAM PEA15
SLC25A46 G0S2 CADM1 GBP2 CTBS GTF2B MEX3C SLC7A11 H2BC12 RARRES1 BIK LEF1 S100A9 JMJD1C TSPO IL1RN TCN1 IFI44L RELB GPRC5A PRPS2 H2BC5 CLEC2B CD59 ZNF184
COPS7A SFRP4 JUNB PKP1 MICB ALDH3A2 TSPAN8 IFRD1 MET INPP4B DOCK4 NAV3 TUBA4A MTMR2 CXCL1 MAP1LC3B KPNA4 KRT6A COG5 NOTCH2 TGFBI LAMB3 ALDH1A3 LRRC8D SPTSSA
TRIB2 RCHY1 SLC38A1 SORBS2 ITM2A ALCAM DUSP2 EHD4 PMAIP1 PTGER4 IL6ST CEACAM6 DHRS2 YRDC BAG2 SH3GLB1 TNFAIP3 CCL4 LTBP2 CXCL10 NUPR1 MSMB ID3 DCK ABHD4
PERP ITGBL1 ARL4A BTG3 ADARB1 MED21 SMAD7 HK1 TMEM267 ALOX5AP SGPP1 CTH WTAP SRP54 PTP4A1 LAMC2 LHFPL2 CEACAM1 CXCL5 ASF1A CXCL13 SH3BP4 G6PD ABI1 ARL8B
GLIPR1 ATF7IP MPC2 AQP3 PAPSS1 RTP4 CD58 H1-2 RAD23B H2AC6 WDR41 GADD45A ASNS ACTN1 GCLM LRRC32 TXNRD1 ACSL1 KLHL24 PYROXD1 NEU1 MYB MEF2A EGR2 HSD17B12
CCN2 FERRY3 NAMPT PPFIA1 RNF111 PRPF18 SLC31A2 SPP1 COTL1 C1GALT1 C1S GALNT3 SERPINB5 KCTD5 ARMCX5 ALG6 TIGAR TRAPPC3 EVI5 WDR47 RAB9A GNE SLC12A8 VEGFC VCAM1
SMURF2 COCH MNAT1 ATXN1 GCLC ZCCHC2 CDCP1 PELO ANKRD17 SSBP2 MAF HDGFL3 RNF6 PLAUR ANKRD12 SGCB CXADR UVRAG TARS1 SUSD6 SPTAN1 ACSL3 KRAS SAT1

Decreased expression (250):
FIS1, EEF1A2, SELENOP, OPHN1, MBOAT7, PLK1, CXCL14, CXCL12, RGS5, SCD5, EIF5A, PEG3, MATN2, ACKR3, HELLS, DNAJA3, ESR1, DLK1, CDC20, REEP1, FGFR1, TNNT1, LPCAT1, APOA1, SDC1,
TMEM255A, TFF1, ERBB2, SOX11, AHCY, CDH1, XPO7, LIN28A, CDCA4, CASP2, CRABP1, OLFM1, ZNF721, RNASE1, IMPDH2, ZNF160, EPCAM, NPY1R, FBXO11, DDR2, BEX1, LY6E, MUC2, SPARCL1, SEZ6L2,
ADAT1, KRT20, IGFBP2, GAMT, MEOX2, TFF3, ANXA6, PRR11, ORC1, TNNC1, CAND2, ENPP2, GTF2H3, RET, PXDN, NUTF2, NPIPB3, NANOG, MYH10, ADGRG6, NES, TUBB2B, ATP5F1D, SEMA6A, CYP26A1,
SELENOW, APOB, FBLN2, WFS1, BCHE, MSX1, HNRNPL, LEFTY1, FASN, BST2, MAB21L2, MGLL, RUVBL1, P4HB, MRPL23, GINS1, EHHADH, GPC3, HYOU1, GPA33, LDOC1, HPGD, ADD3, PPBP, CYB5R2,
INSR, ASF1B, PBX1, EDN3, AMPH, EIF4B, CST3, HNRNPA3, PTP4A3, PSMC3, LIG1, BPHL, MAP3K7CL, LGALS3BP, LMO3, BMP7, MYBL1, SCAND1, ZNF611, CGA, C14orf132, SLC26A3, FILIP1L, MEP1A, OGN,
CYP1A2, TMEM63A, KRT8, MTA1, L1CAM, FXYD6, MEG3, OBSL1, L1TD1, XRCC2, OLFML3, CRIP1, H1-10, SALL2, ITIH5, TFDP1, COL4A3, SORBS3, SFRP1, APOA2, CPNE1, ZMYND8, CDC42BPB, PDGFRL, PRSS8,
TNNI1, POLD1, NKX2-1, SLC25A6, MYOZ2, MTUS1, CES3, ATP1A2, AP2A2, ERGIC3, PTCH1, PNMA2, BMP2, PPP1R1A, ACADVL, POLR1B, ALPL, BANK1, GFRA1, USP13, ZBTB20, PRDX2, TMBIM6, SGCG, GREB1,
TMT1A, TPX2, CD99, CAD, PTPRZ1, ITM2C, CFD, SUCLG2, DGLUCY, SCUBE2, FBXW12, CD93, ESPL1, ENPEP, RAB25, PTOV1, PLP1, ASS1, KCNK12, EPRS1, P2RX4, TMEM176B, ISYNA1, SPRED2, SERPINB9,
DDB2, GATD3, NOVA1, GTSE1, LTBP4, ATP8B1, RPS6KA1, CBS, ARID4A, THOC7, CACNA2D2, SLC67A1, U2AF1, RETREG1, PNMA8A, ACOX2, SPINK4, MYG1, STK39, CAMTA1, ATP5MC2, SULT1A1, MYOM2, NKX2-2, ADCY1,
APOC3, MEN1, SPTB, HAUS2, HAPLN1, HOXB5, PCSK1, GAA, HDAC6, CYP2B6, IFITM1, DNMT3B, AMPD1, PRKDC, CASQ2, MZT2A, ZSCAN18, CCDC28B, RUFY2, PGLS, SLC24A3, JUND, CDC45, ATRAID, TTC39A

Gene set: BMAL2
Link: https://ncbi.nlm.nih.gov/gene/56938
